Organism: Homo sapiens
Source: Enrichr library LINCS L1000 Chem Pert
Set type: genes differentially expressed after treatment with a drug or compound
Resource: https://clue.io/

Up-regulated or higher (65):
- FFAR2 (free fatty acid receptor 2)
- BIRC5 (baculoviral IAP repeat containing 5)
- HTATSF1 (HIV-1 Tat specific factor 1)
- FN1 (fibronectin 1)
- E2F4 (E2F transcription factor 4)
- CCL25 (C-C motif chemokine ligand 25)
- EPOR (erythropoietin receptor)
- CASP1 (caspase 1)
- ASRGL1 (asparaginase and isoaspartyl peptidase 1)
- COPS8 (COP9 signalosome subunit 8)
- GNRHR (gonadotropin releasing hormone receptor)
- DEPDC1 (DEP domain containing 1)
- COPS7B (COP9 signalosome subunit 7B)
- CAPNS1 (calpain small subunit 1)
- APBA1 (amyloid beta precursor protein binding family A member 1)
- TRIM13 (tripartite motif containing 13)
- HTR3A (5-hydroxytryptamine receptor 3A)
- HGD (homogentisate 1,2-dioxygenase)
- HMGA2 (high mobility group AT-hook 2)
- FBXO9 (F-box protein 9)
- EDNRB (endothelin receptor type B)
- SOX11 (SRY-box transcription factor 11)
- DBH (dopamine beta-hydroxylase)
- SLC14A2 (solute carrier family 14 member 2)
- CBLL1 (Cbl proto-oncogene like 1)
- ACSBG1 (acyl-CoA synthetase bubblegum family member 1)
- NUP188 (nucleoporin 188)
- ASS1 (argininosuccinate synthase 1)
- B4GALT1 (beta-1,4-galactosyltransferase 1)
- CHRD (chordin)
- COL19A1 (collagen type XIX alpha 1 chain)
- CENPS (centromere protein S)
- FOXG1 (forkhead box G1)
- ACSBG2 (acyl-CoA synthetase bubblegum family member 2)
- SORBS3 (sorbin and SH3 domain containing 3)
- ARIH1 (ariadne RBR E3 ubiquitin protein ligase 1)
- MVB12B (multivesicular body subunit 12B)
- GDI2 (GDP dissociation inhibitor 2)
- JUN (Jun proto-oncogene, AP-1 transcription factor subunit)
- DRD2 (dopamine receptor D2)
- AK2 (adenylate kinase 2)
- HLA-DRA (major histocompatibility complex, class II, DR alpha)
- ARHGAP35 (Rho GTPase activating protein 35)
- CDKN2A (cyclin dependent kinase inhibitor 2A)
- BTF3P11 (basic transcription factor 3 pseudogene 11)
- HDGFL3 (HDGF like 3)
- NVL (nuclear VCP like)
- DCAF10 (DDB1 and CUL4 associated factor 10)
- CYP4F8 (cytochrome P450 family 4 subfamily F member 8)
- HSP90AA1 (heat shock protein 90 alpha family class A member 1)
- HTR2C (5-hydroxytryptamine receptor 2C)
- RAD9A (RAD9 checkpoint clamp component A)
- CYP51A1 (cytochrome P450 family 51 subfamily A member 1)
- GLUL (glutamate-ammonia ligase)
- CDH3 (cadherin 3)
- CES2 (carboxylesterase 2)
- C2CD5 (C2 calcium dependent domain containing 5)
- ADCY2 (adenylate cyclase 2)
- SMC1A (structural maintenance of chromosomes 1A)
- AMACR (alpha-methylacyl-CoA racemase)
- PPARG (peroxisome proliferator activated receptor gamma)
- CNPY3 (canopy FGF signaling regulator 3)
- RHO (rhodopsin)
- GREM2 (gremlin 2, DAN family BMP antagonist)
- BTD (biotinidase)

Down-regulated or lower (68):
AAGAB ABCB6 ABCD3 ACOX1 ACSBG1 ADGRB2 AFF1 ALDH9A1 ALDOA ARMH3 CACYBP CAPN9 CCDC85B CD44 CDK7 CEP135 CHMP3 CLCA2 CLEC16A CLEC1B DDR1 DNAJB4 DNASE1L2 DPY19L2P2 ECPAS
EPS8 ETF1 FAM53B GOLGB1 H2BC8 IDH1 IFT74 IGFBP1 IGFBP6 ILK ITCH ITGB3 IVD JMJD7 KCND3 KIAA0319L KIF3B LINC01565 LMX1B MELK MLEC NMT1 NPBWR2 NPR2 NR2F6
NRIP2 NRIP3 OGG1 OR7A5 PGAM1 PGGT1B PMP22 PMPCA PNLIPRP2 PPWD1 PTPRC PUS7L RAC2 RARB ST3GAL6 SUB1 TBC1D30 VIPAS39

Gene list: CPC001 HCC515 6H-syk inhibitor-10.0
